BRD-K64693729
Homo sapiens, Harmonizome dataset LINCS L1000 CMAP Chemical Perturbation Consensus Signatures

Set type: small molecule perturbation
Association: gene-small molecule associations by differential expression of gene following small molecule perturbation
Measurement: gene expression by L1000 assay

Increased expression (30):
FDPS, INSIG1, NSDHL, DHCR7, ACAT2, CYP51A1, MVD, IDE, RAPSN, SCD, DHCR24, NFATC3, HSD17B7, GLB1, SQLE, FADS1, LSS, FDFT1, MSMO1, DCUN1D4, ERG28, TM7SF2, HMGCS1, POF1B, LSM5,
COLQ, IDI1, MAP7, NPC1, MVK

Decreased expression (6):
GAPDH TRMT9B TUBA1B CCT4 RAG2 RARS1
